Organism: Homo sapiens
Source: Enrichr library LINCS L1000 Chem Pert Consensus Sigs
Set type: genes differentially expressed after treatment with a drug or compound
Resource: https://maayanlab.cloud/sigcom-lincs/#/Download

Up-regulated or higher (244):
DOCK4, MAL, IVL, FABP5, KRT2, TCTA, BCAM, MX2, AVEN, POSTN, MRPS10, DHRS9, PRDX6, SERPINB4, LRRC32, LAMA4, ADAM10, LRP8, COXFA4L2, RGS5, AMACR, EML1, AGT, LYST, AKR1B10,
KLK11, ZEB2, MGAT2, ADGRL2, TAX1BP3, CDH6, FZD4, EFNB2, ERAP1, CLTB, FABP7, WDR41, CDH2, TRIB2, CHAC1, CNOT4, NR1D2, UCHL1, GPR65, SPRR1B, OASL, CRCT1, SCG2, RPS4Y1, CACNA2D3,
VLDLR, RGS20, APOBEC3A, MBP, GPI, BNC2, PPP2R3A, EIF1AY, NQO2, AKR1B1, KLHDC10, TSPO, DDA1, CHL1, BPGM, BEX1, SLC6A8, TFPI2, SPON2, SNCA, CAVIN3, PTH2R, ICAM2, RHOBTB1, PLBD1,
MAMLD1, KRT13, NRIP3, KDM5D, ELANE, TXNDC9, TMEM140, KLK10, ING3, CRABP2, SOX9, AKR1C3, IL1RN, ROBO1, OAS1, UGT2A3, FKBP1B, NREP, ORC1, AZU1, VCAM1, GNE, DOK5, CD36, ARHGDIB,
SST, HERC5, DNAJB1, SHCBP1, LRRN3, PON2, CCDC86, SRC, COL5A2, VPS72, CAST, SLC2A4RG, LYPD1, SPINK5, CAPN2, UVRAG, AP1S2, ENPEP, PKP1, CANT1, TBX2, SAMHD1, EPB41L3, CX3CL1, POLE2,
PPP1R3C, ODC1, P3H2, CRISP3, GCFC2, KRT16, CDKN2C, FGFBP1, LRRC17, TTC1, IL1R2, CHCHD3, HEBP2, ANXA2, MXRA5, EPHX3, EMX2, KCNJ8, PCP4, CX3CR1, CAAP1, CD93, TNFRSF21, PIN1, LY6D,
PLAC8, TLR4, XCL1, PMEL, COG2, FGL2, HSPA1A, KLK6, CCNB2, CTSZ, PIK3CD, SNRPB, IFIT1, PCOLCE2, FLRT3, WT1, SNAPC5, ADAMTS1, HOPX, ACOT9, RGS4, YPEL1, RSAD2, PNMA2, COTL1,
PDE4D, ADGRG6, CSRP1, RNF5, PSMF1, CIAPIN1, HMGCS1, NSG1, GALNT14, SLC4A4, GUCY1B1, THSD7A, KRT5, AKR7A2, MSRB1, HSD17B11, IFRD1, DEFB1, GALC, ANXA1, RORA, SELE, KRT6A, PPARG, DEFB4A,
KRT1, GUCY1A1, TPK1, FLG, IFI27, ADAMTS3, AHNAK2, AP2S1, PLK2, TNFSF10, MMP10, EIF5, S100A9, TGM1, PTGER4, TYRP1, PKIA, BBOX1, AKR1C2, CYBA, ITGAE, MKKS, CXCL8, FMO2, ATP6V1D,
FRZB, NETO2, CREB1, NEO1, CYREN, PNOC, TRIM29, NUDT11, GNA15, EDNRB, IFRD2, BCHE, TM4SF1, PI3, SLC75A1, ARHGEF3, SLC17A3, ZNF544, AKR1C1

Down-regulated or lower (243):
BMP4, ITPR3, HS2ST1, CCN1, MYO6, SLC1A1, SCD, CLDN7, ALDOC, KRT8, BTG1, RTN2, WSB1, LLGL2, BCL2A1, NT5E, TJP3, ZBTB18, SCN3A, CCN2, CCL18, ACSL5, GREM1, PCK2, FAM120A,
TFF1, DSP, PDLIM3, COPS7A, ZMYND8, SEC62, ACTC1, TIMP3, SOD2, PAN2, LRP4, HMBOX1, STAG3, TPD52, IL6ST, ANO1, PDE4DIP, SFTPB, C1RL, MACROD1, PTP4A1, PRG2, TCIM, HTATIP2, SRRM2,
IPO13, FAP, RPS6KA5, UBR5, FSD1, NUP85, EDN3, RGCC, FADS3, SWAP70, PLK1, DOCK9, GADD45B, RUBCNL, TSPAN4, C3, CNIH1, BCL6, SIAH2, ENPP4, GABARAPL1, PURA, TFAP2C, CD27, YBX3,
ZCCHC14, PSD3, TFCP2L1, NAV2, CXCL13, DDIT4, GOLGA8A, GRB14, MYH11, HMGCS2, SPRED2, SYBU, PTPN3, PRSS8, ISLR, TPM2, EIF4G1, MMP12, SDC4, MET, WEE1, CD163, GAS1, SGK1, TSPYL2,
PALLD, SLC39A8, SERINC5, PDGFRA, CCL21, FOS, NR1H3, INSIG1, GRIA2, OLFML2B, CIT, C1QB, NBPF10, PLPP2, TKT, MED13L, INHBA, BASP1, VAMP1, ABCA2, CPM, CPSF1, MMP9, MAP7, ARPP19,
KLF5, CTSB, TSPAN13, PTPRCAP, FOSB, FGFR1, FBP1, DST, AREG, SCUBE2, DNAJC12, ENPP1, JCHAIN, ESRP1, CHD4, TNC, ZNF281, C1R, TMEM63A, C1QA, HIP1R, RAB40B, CD52, LTBP3, DSTN,
FUS, ESR1, CR2, PAQR6, ID3, CD55, COMP, TMEM41B, CXCL12, ZDHHC11, RBPJ, SLC39A6, TSC22D3, DDX3X, APOD, ALDOB, KLF6, LEFTY1, GNPTAB, ITM2C, ID1, AGR2, SLC31A2, SMARCA5, RAD23B,
TM9SF3, PAK1, NTRK2, PDLIM5, TPBG, CEMIP, CLDND1, C1S, DRAM1, SIRT3, NNMT, DCPH1, DEPTOR, ETS2, CTDSPL, ZBTB16, CHST2, SLC67A1, PTCH1, ZSWIM8, LUM, SH3BGRL, COL10A1, CLDN3, MARCO,
TSC22D1, IFITM1, SIK1, EMILIN1, ACADVL, ATP9A, EPCAM, ALCAM, TAGLN, SLC39A14, KMT2A, MCL1, CD40, GCNT1, NPIPA1, TMC5, TRAM1, KDSR, EPS8, PATJ, GRHL2, TNNT1, FBXL12, MYLK, SULF1,
PLCB4, ABAT, F13A1, HSD11B1, RMND5A, RGS13, TIMP1, DHRS2, MAP3K5, DMPK, NPDC1, IPO7, PSAP, CCNL2, MMP3, GLUL, ENPP2, PER1

Set: Heliotrine
